CPC006 COV644 6H-hki-272-10.0
Homo sapiens, Enrichr library LINCS L1000 Chem Pert

Set type: genes differentially expressed after treatment with a drug or compound
Resource: https://clue.io/

Up-regulated or higher (60):
ABCD3 ADGRV1 AKR1C3 ALDH3A2 ALDOC ALOX5 APOE ATOSB ATP8B2 ATXN1 CAPZA2 CASP1 CBFA2T2 CCHCR1 CD3G CD4 DICER1 DLGAP4 DNAI2 DTNA FAH H2BC8 HAVCR1 HDGFL3 HEBP1
HGD HLTF HOMER2 HSPH1 ITIH4 ITSN2 KCNK5 KRT31 LDB3 LMO4 LONP2 LPGAT1 MELK NOTCH1 NPFFR1 NPHP4 P2RY2 PLSCR2 PLXNB1 POLG2 PPBP PPFIBP2 PPIA PRPF18 PRPF40A
QKI RIMS2 SHTN1 SLC29A1 SMYD3 TAF7L TAOK2 TM2D3 TRIM13 WFDC8

Down-regulated or lower (93):
- ABCC8 (ATP binding cassette subfamily C member 8)
- ABHD6 (abhydrolase domain containing 6, acylglycerol lipase)
- ABLIM1 (actin binding LIM protein 1)
- ACAA2 (acetyl-CoA acyltransferase 2)
- ACSBG1 (acyl-CoA synthetase bubblegum family member 1)
- ADD3 (adducin 3)
- AFF1 (ALF transcription elongation factor 1)
- AGXT (alanine--glyoxylate aminotransferase)
- AICDA (activation induced cytidine deaminase)
- AK2 (adenylate kinase 2)
- AKR1C1 (aldo-keto reductase family 1 member C1)
- ALDOB (aldolase, fructose-bisphosphate B)
- ANKRD12 (ankyrin repeat domain 12)
- API5 (apoptosis inhibitor 5)
- APPBP2 (amyloid beta precursor protein binding protein 2)
- APRT (adenine phosphoribosyltransferase)
- AQP1 (aquaporin 1 (Colton blood group))
- ARHGAP33 (Rho GTPase activating protein 33)
- ASB8 (ankyrin repeat and SOCS box containing 8)
- ASGR2 (asialoglycoprotein receptor 2)
- ATF4 (activating transcription factor 4)
- ATG12 (autophagy related 12)
- ATP5PO (ATP synthase peripheral stalk subunit OSCP)
- ATXN7L1 (ataxin 7 like 1)
- BBS7 (Bardet-Biedl syndrome 7)
- BCAT2 (branched chain amino acid transaminase 2)
- BCL7A (BAF chromatin remodeling complex subunit BCL7A)
- BHLHE40 (basic helix-loop-helix family member e40)
- BRCA2 (BRCA2 DNA repair associated)
- BZW1 (basic leucine zipper and W2 domains 1)
- C2orf68 (chromosome 2 open reading frame 68)
- CA4 (carbonic anhydrase 4)
- CACNB1 (calcium voltage-gated channel auxiliary subunit beta 1)
- CAPN10 (calpain 10)
- CAPNS1 (calpain small subunit 1)
- CAPRIN1 (cell cycle associated protein 1)
- CASKIN2 (CASK interacting protein 2)
- CASP6 (caspase 6)
- CCL19 (C-C motif chemokine ligand 19)
- CD55 (CD55 molecule (Cromer blood group))
- CD7 (CD7 molecule)
- CEP97 (centrosomal protein 97)
- CHD8 (chromodomain helicase DNA binding protein 8)
- CHN2 (chimerin 2)
- CHP2 (calcineurin like EF-hand protein 2)
- CLN3 (CLN3 lysosomal/endosomal transmembrane protein, battenin)
- CNOT7 (CCR4-NOT transcription complex subunit 7)
- COPE (coat protein complex I subunit epsilon)
- CRB1 (crumbs cell polarity complex component 1)
- CTNNA1 (catenin alpha 1)
- CYP2A6 (cytochrome P450 family 2 subfamily A member 6)
- DDX19A (DEAD-box helicase 19A)
- DHRS12 (dehydrogenase/reductase 12)
- DNAH3 (dynein axonemal heavy chain 3)
- DNTTIP2 (deoxynucleotidyltransferase terminal interacting protein 2)
- DTNB (dystrobrevin beta)
- EFR3B (EFR3 homolog B)
- EP300 (EP300 lysine acetyltransferase)
- ERBIN (erbb2 interacting protein)
- ETV5 (ETS variant transcription factor 5)
- FBXO5 (F-box protein 5)
- FOXJ3 (forkhead box J3)
- GID4 (GID complex subunit 4 homolog)
- GNRHR (gonadotropin releasing hormone receptor)
- GP2 (glycoprotein 2)
- GPAA1 (glycosylphosphatidylinositol anchor attachment 1)
- GRWD1 (glutamate rich WD repeat containing 1)
- GYS1 (glycogen synthase 1)
- HBB (hemoglobin subunit beta)
- HDAC6 (histone deacetylase 6)
- HNRNPA3 (heterogeneous nuclear ribonucleoprotein A3)
- HNRNPH2 (heterogeneous nuclear ribonucleoprotein H2)
- HNRNPH3 (heterogeneous nuclear ribonucleoprotein H3)
- IPO7 (importin 7)
- LINC01565 (long independently transcribed non-coding RNA 1565)
- LPAR2 (lysophosphatidic acid receptor 2)
- MBOAT7 (membrane bound acylglycerophosphatidylinositol O-acyltransferase MBOAT7)
- MFNG (MFNG O-fucosylpeptide 3-beta-N-acetylglucosaminyltransferase)
- NPRL2 (NPR2 like, GATOR1 complex subunit)
- NUFIP1 (nuclear FMR1 interacting protein 1)
- PLCB3 (phospholipase C beta 3)
- PLPP1 (phospholipid phosphatase 1)
- PSMB10 (proteasome 20S subunit beta 10)
- RAB27A (RAB27A, member RAS oncogene family)
- RAB31 (RAB31, member RAS oncogene family)
- RNMT (RNA guanine-7 methyltransferase)
- SGF29 (SAGA complex associated factor 29)
- SNHG20 (small nucleolar RNA host gene 20)
- TALDO1 (transaldolase 1)
- TANC2 (tetratricopeptide repeat, ankyrin repeat and coiled-coil containing 2)
- TGFBR2 (transforming growth factor beta receptor 2)
- TWF2 (twinfilin actin binding protein 2)
- WASHC3 (WASH complex subunit 3)
